Organism: Homo sapiens
Source: Enrichr library LINCS L1000 Chem Pert
Set type: genes differentially expressed after treatment with a drug or compound
Resource: https://clue.io/

Up-regulated or higher (207):
AASS ABCA1 ABCA2 ABHD2 ACAA2 ACKR5 ACLY ACTG1 ADAM17 ADAM28 ADCYAP1 ADH5 ADRA1A ADRA2C AGGF1 AIF1 AK2 AKR1B1 ALDOB ANKRD12 ANXA2P1 ANXA2P2 APBB2 APEH ARHGAP25
ARHGEF3 ARID4B ASB4 ASIC2 ASMTL ASRGL1 ATP13A1 ATP2C1 ATP5F1D ATP6V1E1 ATP8B3 ATRAID AURKA BAHCC1 BAP1 BBIP1 BBX BLVRB BNC2 BSPRY BUB1 C11ORF48 C2CD2L C5 CACNA1G
CACNG4 CACNG5 CAPG CAPN11 CAPZA2 CARMIL1 CBFA2T3 CCDC106 CCHCR1 CCL17 CCL25 CCNG2 CCR9 CD44 CD81 CD99 CDHR1 CDR2L CEACAM5 CELF2 CENPI CEP41 CEP68 CEP76 CFH
CHD1L CHMP1B CHPF2 CHRNA9 CLN3 CLU CNPY2 CNTN1 COBL CPD CPSF6 CRABP1 CROCCP3 CSPG5 CTBP1 CTRB2 CYLD CYP2A6 DDT DDX28 DICER1 DKK3 DNAH2 DNAI2 DNAJB1
DNAJB4 DTL DYNC2LI1 DYNLT1 EDEM3 ELAVL1 ELL ENDOU ENSA EP300 EPHA3 ERGIC3 ERLIN1 ESR1 ETV2 F11R FAM13B FAM50A FAS FBXL12 FBXL6 FBXO24 FLJ42627 FNBP1 FOXF1
FOXRED2 FRS3 GABRB3 GAPDH GPC1 GRM1 HERC6 HFE HLA-DRB4 HLF HNF4G HNRNPAB HNRNPD HNRNPH2 HOMER2 HSD17B11 HSP90B1 HSPA13 HSPH1 HTR3A IGHM IL21R ITGA5 ITGA6 ITGB1
KAT7 KCNF1 KCNK1 KCNK7 KHDRBS3 KIRREL1 KLHL21 LIMCH1 LOX LOXL1 LRRC14 LYRM1 MAU2 MBNL1 MIA2 MPIG6B MVB12B NPAT NREP NUSAP1 OTOF OTULINL PKP3 PLCE1 PMM2
PNLIPRP2 PNMA2 PRR5 PRY PTK2B RADX RBMS1 REEP5 RFC2 RITA1 RNH1 RPA2 SH3BP5 SLC25A13 SLC27A3 SMC1A SMNDC1 SPACA9 SPEN STIMATE SYNGR3 TAF4 TAFAZZIN TCP10L TFPI
TIMM8A TKFC UBQLN2 VGLL4 VWA7 WASHC3 ZNF586

Down-regulated or lower (370):
AAMP, AANAT, ABCC6, ABCD1, ABHD2, ACKR4, ACOT13, ACOX1, ACTA1, ACTB, ACTR3, ACTR5, ADAM22, ADAM5, ADCY1, ADGRA2, ADGRB3, ADGRE3, ADO, AGGF1, AGXT, AHCYL2, ALAD, ALDH6A1, ALDOC,
AMBRA1, AMD1, AMELY, AMH, ANK1, ANK2, ANKHD1, ANKLE2, ANKRD12, ANKRD13C-DT, ANKRD2, ANKRD27, ANKRD36BP2, ANXA2P3, ANXA3, ANXA5, AP1M2, AP3B1, AP4S1, APAF1, APOC4, APOE, APPBP2, APRT, ARAP3,
ARHGAP35, ARHGDIB, ARHGEF10, ARHGEF12, ARHGEF40, ARIH2, ARL1, ARL6IP4, ARMC8, ARSB, ASB1, ASB8, ASGR2, ASMT, ASNS, ASTN1, ATF4, ATIC, ATN1, ATP2A3, ATP2B4, ATP5MJ, ATP6V0A1, ATP6V0A2, ATP8B4,
ATP9A, AZGP1, BABAM2, BACH1, BAD, BAZ2A, BCAR3, BCKDHB, BCL6, BCL7C, BMPR1A, BTN3A1, C2CD2, C2CD5, C7, CACNA1I, CACNB2, CACNG1, CACNG2, CADM4, CAMK2G, CAP2, CAPN9, CASK, CASP10,
CCDC33, CCL22, CCL8, CCND2, CCT8L2, CD164, CD3G, CD4, CD47, CD6, CD7, CD80, CD84, CD86, CDC123, CDC14A, CDC14B, CDC16, CDC42EP3, CDC6, CDH18, CDH8, CDHR5, CDKL5, CEACAM7,
CELA2B, CENPA, CEP104, CES3, CHIC2, CHKA, CHRNA4, CIAPIN1, CIC, CLDN11, CLDN9, CLEC5A, CLPP, CLSTN3, CMA1, CMPK1, CNIH1, CNOT3, CNOT4, CNOT8, CNTLN, CNTNAP1, COA1, COCH, COL4A6,
COL5A1, COLQ, COPB2, COPS8, COX11, COX7A2, COX7B, CPNE3, CRYAB, CRYBB1, CTNS, CTRL, CTTN, CXCL1, CXCL2, CYP1A1, CYP2D6, CYP51A1, DAXX, DBF4, DBN1, DBP, DCAKD, DCP1A, DCPS,
DDOST, DDR1, DDX27, DEGS1, DENND3, DHX16, DHX9, DIMT1, DIO2, DLX4, DMPK, DNAAF1, DNAH17, DNAJA2, DNAJC4, DOK4, DOT1L, DPM3, DRG1, DSP, DTNB, DUSP3, DYNLL1, DYSF, EFCAB14,
EGFR, EIF4G1, ELAVL1, ELK4, ELMO1, ENOPH1, EPB41L4B, ERBB2, ERG28, EVX1, FAM53B, FASTKD5, FBRS, FBXO11, FBXW4P1, FCAR, FERMT2, FGF18, FGFR1, FGFR2, FLAD1, FLJ11292, FOLH1, FOXN1, FRAT1,
FRAT2, FUBP1, FUT2, FXYD3, GABBR1, GABBR2, GABRA5, GABRG2, GADD45GIP1, GAP43, GARNL3, GAS7, GCM2, GFI1B, GGT1, GJB3, GK, GML, GMPR2, GNAS, GNB1, GNB3, GNG11, GORASP2, GPATCH3,
GPD2, GPLD1, GPM6A, GPR161, GPR25, GPR37L1, GPX7, GRIN1, GRK3, GTF2A1, GUCA2B, GUCY1A2, GZMH, H1-10, H2AC4, H2AC6, H2AC8, H2AJ, H2AZ2, H2BC4, H2BC5, HARS2, HGF, HMMR, HNRNPC,
HPCA, HROB, HYOU1, IFI44L, IFT81, IGHM, IKBKB, IKBKE, IL1A, IL1B, IL1R1, IL6, ITGA7, JMJD6, KAT8, KBTBD11, KIAA0753, KIF14, KIFBP, KLF15, KYAT3, LAGE3, LAMP1, LINC01565, LRRC41,
LSR, MAPK9, MBTPS1, MGRN1, MNAT1, MSH6, MYL9, NENF, NET1, NIBAN1, NPRL3, NPY, NR1H2, NR2E3, NRSN2, NRTN, NVL, ODAD2, ODR4, OPTN, OTUB1, OXCT1, OXLD1, P4HA2, PAFAH1B1,
PAFAH1B3, PCM1, PEX11A, PIP4K2B, PMS2P1, POU2F2, PPAT, PPFIBP2, PPIA, PPP1CA, PPP1R13B, PRMT8, PRUNE1, PSME2, PSMG1, PTK2, PTPN21, PTPRC, QKI, RETREG2, RPN1, RRP12, RSRP1, RUNX1-IT1, SACK1E,
SATB1, SHB, SLC2A9, ST3GAL5, STAT5B, SYNE2, TAOK2, TCFL5, TGFBR2, TIMM17B, TJP1, TOR1A, TRAPPC6A, USP7, WASF3, WIPF2, WIPI1, ZC2HC1C, ZNF274, ZNF862

Set: CPC006 MCF7 24H-mln2238-10.0
